# BRD-K31325635

Organism: Homo sapiens
Source: Harmonizome dataset LINCS L1000 CMAP Chemical Perturbation Consensus Signatures
Set type: small molecule perturbation
Association: gene-small molecule associations by differential expression of gene following small molecule perturbation
Measurement: gene expression by L1000 assay

Increased expression (209):
MVB12B, PSMA7, REEP2, TIMM10, POLR2L, HSPA14, TREM2, CYC1, RGS19, RITA1, SLC25A12, EPCIP, CSF1R, TFB1M, NDUFA7, RPS28, MRPL40, ACTR5, BCS1L, KCNQ3, UQCR10, PDLIM4, OAS1, NUBP2, RFC2,
DNAAF5, CREBZF, MRPL39, UNC5B, C19orf53, OLA1, PLN, SNRNP25, ORC3, ATAD2, FAU, VAMP5, PDSS1, ATP5MC3, GID8, PRDM12, NEDD8, PFDN1, H1-3, NELFCD, APRT, CTSS, HOXD13, ADAMTS13, CEBPA,
MGAT4A, DPF3, SLIRP, ARMC7, IRF5, PRR34, MKI67, SYNGR2, TOMM22, OGFR, SLC1A2, AHCY, GNB1L, TFDP1, TYROBP, GNB2, PNMA2, AGPAT3, TEX13B, MYL1, RAMP1, PSPN, ACSBG1, MED9, DIDO1,
MRPS12, FKBP5, HMX1, SLC18A3, DNAAF11, GART, ZNF771, TXN2, CDC123, DEF8, ASNSD1, UCKL1, C8orf44, NUDT18, POP7, OR7C2, S100B, CD33, RPL36, KIR2DS4, EMC9, MED18, MYL9, ATP5PO, ARPC1A,
MRPL23, FRMD1, BBS4, ECE2, ATP5F1C, DSCC1, TBX10, NDUFB3, CNP, TESC, ALPK3, NDUFB8, ARSF, IFIH1, RAB5IF, MRPS11, PCNT, MCM10, RPS21, TGFA, RABEPK, KIR3DL3, SNRPF, HLA-DOA, GGT5,
PNMA8A, RAD54B, UBTD1, ARL5A, NPAP1, ACP6, ZNF207, HIF3A, STARD13, NPY, EFR3A, NDUFS3, HS1BP3, DLAT, CDCA3, DYNLRB1, EFEMP2, MRPL17, RAB20, USP18, TUFM, GABRB1, COX5A, CYBA, PLIN3,
ANGPT4, TCTN3, TRIM14, NDUFC1, RAD51C, ST20, ROM1, AOC4P, AQP4, GADD45GIP1, KREMEN2, GUCA2B, PITX3, MRPL57, ZMAT5, DSCR4, POLR3K, PARP4, NUP107, PIN4, MRPL22, PRLR, PDCD5, MYO15A, GINS4,
EMC8, FCER1G, IFT52, PPP2R5D, GALNT2, MTHFS, OCA2, UCP3, TXNRD2, LY86, TZMP1, CRYBB2, MAIP1, HMGXB3, MXRA8, BAD, PIERCE1, LYL1, EXO1, ADISSP, MPV17, CAPN11, PSMD8, SIVA1, ABCB7,
RER1, CSNK1A1, BTBD1, TULP1, WWC1, RPS6KA1, SNHG20, POLR2J, SOSTDC1

Decreased expression (182):
RBM6, CTCF, NCBP3, CLASRP, CDK5RAP3, HNRNPH3, RRBP1, RBM5, XBP1, SOS2, MEST, CBS, VCPKMT, TRIB1, BAZ2B, CTC1, SAGE1, HMGN4, ARFIP1, INHBE, EIF4A2, CAMTA2, ABCA5, GOLGA3, PCYT1B,
DENND4B, SUPT7L, TMEM39A, OARD1, TFAP2A, ARL4A, SOCS3, HNRNPA2B1, MMP19, NUP50, LUC7L, ASCC3, C2orf42, ABCF1, SEMA3C, MID1IP1, VGLL3, TCP11L1, CAMSAP2, ZDHHC17, HSP90B1, GNPDA1, ZC3H11A, ZNF266, SP2,
PTHLH, CCNI, IBTK, ZNF329, VLDLR, POU2AF1, BRD1, LARP6, FBXL5, NUCKS1, KLF11, LEPR, HSPA5, LAPTM4A, ZNF83, GTPBP2, TXLNA, ALG13, IL6, UBA5, TSN, ARHGEF2, TGOLN2, FUT1, SUSD6,
DAPP1, HMGCL, SARS1, MAP3K4, MCL1, RMND5B, GABBR1, JARID2, IFRD1, SPCS3, KRT14, STX6, PRPF3, EML2, CYP3A7, CBX1, RBM10, CFB, SRRM2, CXCL2, YTHDC1, CETN3, AMIGO2, ACBD3, AARS1,
HECA, ABCC10, YARS1, VTN, E2F3, FRAT1, WDR45, PGGHG, KLHDC2, IVNS1ABP, API5, CLCC1, SCN9A, FNBP4, NAB1, KDM6B, ARL15, STXBP5L, HPS4, VPS52, RGL2, GOLGB1, IRF4, ACADVL, TSC22D3,
VEGFA, PCK2, C6, IL1A, SEL1L, BLTP1, NID1, TSC22D1, CDK5R1, YIPF3, CYP2C8, NEK1, MUC1, GDAP2, ZFP69B, ARHGAP45, PAPOLG, SLC38A4, ARID5B, FOSB, ZNF146, CBR4, GTF2H4, FTH1, OS9,
PSMD5, ZNF768, RASAL2, NEAT1, SEC63, SRSF4, SIGLEC6, MARK3, CKAP4, CBLB, ANK3, ZNF84, C14orf93, PRKD1, TMX4, ATMIN, ZNF813, FOLH1B, THAP9-AS1, WDR6, SLC2A3, SLC22A1, TPP1, SEC31A, ROBO1,
JUND, RETREG3, STK38, IL23A, ZRSR2, SPG11, SLTM
